Runx1 KO mouse GSE46970 sample 1446
Mus musculus, Enrichr library Gene Perturbations from GEO

Study: GSE46970
Set type: genes differentially expressed after knockdown, knockout, mutation or overexpression of the named gene
Resource: http://www.ncbi.nlm.nih.gov/geo/

Up-regulated or higher (201):
1110038B12Rik, 6720475J19Rik, A430108E01RIK, Ackr5, Actb, Actg1, Akap12, Asb4, B130021B11Rik, B2m, Basp1, Bex4, Bmp2, Bst2, Btg1, Cd164, Cd24a, Cd81, Cdh11, Cdk4, Cemip2, Chchd10, Chordc1, Clec1b, Clptm1l,
Cmtm3, Col4a1, Col4a2, Cox4i1, Cox8a, Cripto, Cs, Cstb, Cstf2t, Ctsd, Ddit4, Dlc1, Dusp6, Ednrb, Eef1a1, Eef1b2, Eef2, Eif4a2, Elovl5, Emb, Emcn, Eng, Eomes, Erdr1x, Ero1a,
Fau, Fbn2, Fstl1, Ftl1, Gas5, Gja1, Gm10221, Gm10268, Gm10269, Gm10709, Gm5526, Gm8225, Gng11, Gns, Golga7, Gsto1, Hmcn1, Hopx, Hsp90ab1, Hspa8, Ice1, Id1, Id2, Igf2r, Igfbp2,
Igfbp5, Itm2b, Elk3, Kitl, Lamp1, Lamp2, Laptm4a, Lefty2, LHFP, Lhx1, LOC100048552, LOC100503055, LOC100504837, LOC100505088, LOC630855, Malat1, Marcks, Meis2, Midn, Mixl1, Mrc1, Psap, Naca, Nid1, Nrp2,
Oaz1, Oaz1-ps, Oit3, Id3, Otx2, Pald1, Pcolce, Pde2a, Peg3, Phldb2, Plagl1, Plpp3, Plvap, Plxnd1, Polr2g, Ppia, Prom1, Ptma, Pum3, Pxdn, Rabggtb, Rdx, Rnaset2a, Rpl10, Rpl11,
Rpl13, Rpl13a, Rpl15, Rpl18a, Rpl23, Rpl26, Rpl27a, Rpl28, Rpl3, Rpl31, Rpl31-ps12, Rpl31-ps17, Rpl34, Rpl36a, Rpl37a, Rpl37rt, Rpl38, Rpl39-ps1, Rpl4, Rpl5, Rpl7, Rpl7a, Rpl8, Rpl9, Rplp0,
Rplp1, Rplp2, Rps10, Rps12, Rps12-ps24, Rps14, Rps15, Rps16-ps2, Rps19, Rps2, Rps21, Rps23, Rps24, Rps26, Rps27a, Rps27rt, Rps28, Rps29, Rps4x, Rps5, Rps6-ps4, Rps7, Rps8, Saraf, Sash1,
Selenop, Sgk1, Sh3bp5, Slc25a3, Slc25a4, Smad1, Snhg12, Snhg6, Snhg8, Snrk, Snx3, Socs3, Sox11, Sulf2, T, Tcim, Tfpi, Tll1, Tmsb10, Tpt1, Tspan13, Ubb-ps, Uba52, Uqcr11, Uqcrh,
Zfas1

Down-regulated or lower (399):
Hbb-bh1, Smc4, Tcp1, Limd2, Ccni, H2ac23, Ackr3, Atp5pb, Ybx1, Tfdp1, Hexa, Ctla2a, Afap1l1, Anp32b, Crlf3, Gpc3, Morf4l1-ps1, Chtop, Sh3bgrl3, Dnmt3b, Dgkz, Cggbp1, Ube2d3, Oser1, Vbp1,
Ctbp2, Cnot9, Glrx5, Prkar2b, Rnd2, Hnrnpu, Hhex, Uqcrb, Rap1a, Hmga2, Cdk2ap1, Actc1, Gm8203, Mrfap1, Prps1l3, Ube2d2a, Cdc6, Ybx3, Eif4a1, Phlda2, Prtg, Zfp711, Nfe2, Plek, Mest,
Mcm4, Denr, Gm14419, Sf3a3, Lsm5, Arhgap11a, Cnbp, Mrpl12, Prim1, Mki67, Ampd2, Vim, Jpt2, Fsaf1, Ndufa9, Gar1, Spc24, Dnmt1, Dkc1, Hnrnpa3, Lamtor5, Lig1, U2af1, Ranbp1, Tars1,
Srsf1, Cdc42, Snx17, Ssb, Eif3i, Clic4, Cat, Eno1b, Snrpe, Tpi1, Itm2a, Fbl, Btf3, Pla2g4a, Upp1, Tex30, Qdpr, Mrpl23, Ywhae, Ran, Rrs1, Crabp1, Stt3b, Ppp1cb, Gnai2,
Taf9-ps, Cox6c, Rad21, Casp8ap2, Srsf9, Magoh, Tjp1, H3f5, Pkdcc, Tpm1, Kctd12, Isg20l2, Gapdh, Lbr, H2ax, Gsta4, Aplnr, Iars1, Ciao2a, Haus1, Bex1, Dnajc8, Fkbp1a, Larp4b, Ptp4a2,
Selenok, Kti12, Uhrf1, Ddx5, Slc7a5, Ppp1r13b, Ddx3x, Ppp2ca, Ca4, Prdx1, Slc3a2, Idi1, Phf10, Ncoa4-ps, Lmnb1, Rian, Hmgb2, Eif3j1, Cks2, Atf3, Snrnp40, Fcer1g, Zranb2, Igf1, Gadd45g,
Cdca8, Sumo1, Hba-a2, Eif4ebp1, Lsm3, Vapa, Itga2b, Dppa4, Txndc17, Zfp991, Ddx39a, Psma3, Uba2, Rhoa, Sp3, Gm2710, Gm12481, Paics, Cetn3, Mcm7, Dynll2, Psat1, Hmgb3, Plcg2, Fnta,
Hmgn2-ps1, Mrpl22, Gm7334, Pam16, Dhx15, Fasn, H2az1, Hax1, Mat2a, Hdgf, Ssrp1, Tagln, Jun, Srsf2, Rab5a, Ywhaz, Psmb2, Tmem131, Ndufa8, Tex10, Hycc1, Nucleolin, Psmg1, H19, Cd9,
Ppp1r15a, Zfp982, Topors, Cyp26a1, Cmas, Larp7, Snx5, Slbp, Gm5643, Alox5ap, Psmb5, Rab11a, Srm, Samm50, Slc2a1, Krt18, Gcsh, A430005L14Rik, Psma4, Psmd14, Tmem88, Gmnn, Igfbp3, Cct8, Npl,
Sox7, Phgdh, Pfn1, Eif2s1, Emg1, Manf, Srp19, Mcm5, Nxt1, Utp3, Fdps, Brk1, Atp5f1a, Tomm20, 3000002C10Rik, Cse1l, Stard8, H1f0, Ier2, Egr1, Lyar, Luc7l3, Set, Tmem158, Gm19579,
Cfc1, H3f3b, Snrpd2, Cct6a, Zc3hav1l, Ndufv2, Ywhaq, Ywhah, Esam, Gpx1, Pnrc2, Pwwp3b, Rps6ka6, GM3601, Rbbp7, Fn1, LOC100044627, Ptpn12, Tyms, Dnajc9, Snrnp27, Cox5a, Cth, Arf6, Arpc4,
Ddx1, Apex1, Hmga1b, Eif1a, P4hb, F2r, Pcna, Rap1b, G3bp2, Eif4g2, Spcs2, Ca2, Rps4l, Tmem223, Atf1, Rps6-ps2, Ythdc1, Birc5, Tmem123, Pmp22, Mtx2, Phlda1, Hint1, M6pr, Galk1,
Usp1, Arl14ep, Med7, Meg3, Calm1, H3f3a, Wdr45b, Rpl27, Kpna2, Aldoa, Ldha, Rbm45, Cdc20, Ifitm1, RAB1, Pomp, Psmb4, Calm2, Ezh2, Chac1, Cdk9, Mogat2, Atp6v1c1, Dek, Inka1,
LOC100503721, Ptpre, Eif5a, Ppp1cc, Cyrib, Rbbp4, Igf2bp1, LOC100504949, Fth1, Hnrnpa2b1, Naa38, Elob, Pgk1, Odc1, Ctla2b, Bud31, Fli1, Trappc2b, Phc1, Actr3, Nrp1, Galnt1, Lrrc8b, Ndufc1, Tipin,
Psph, Tal1, Bmp4, Rbm7, Gstm5, Lars1, Nop56, Fkbp3, Fermt3, Slc25a5, Supt4b, Asnsd1, Mcm6, Hnrnpul1, Mthfd2, Cd34, Lyl1, Krt8, Rcc2, Mrpl39, Gm12191, GM20253, Wtap, Mettl9, C1qbp,
Gars1, Slc2a3, Atf4, Gm6788, Asns, Actr2, Rheb, Park7, Ifrd1, Capza1, Rsl1d1, BC094435, Nars1, Ube2e1, Myb, Cks1b, Cnn3, Dtymk, Grb10, Eif2s2, Creg1, Hmgn1, Etv2, Hdac1
